CPC004 VCAP 6H-diclofenac sodium-10.0
Homo sapiens, Enrichr library LINCS L1000 Chem Pert

Set type: genes differentially expressed after treatment with a drug or compound
Resource: https://clue.io/

Up-regulated or higher (18):
AKR1C1 ARID4B ASIC2 BAZ2A CCND2 DCUN1D4 DNAH3 GCAT IGF1R ITIH3 MOG PPIL2 RB1 SLC11A2 TFDP1 TRIB3 ZNF821 ZNF83

Down-regulated or lower (31):
APMAP CTDSP1 FASTKD1 ITGA2 TCFL5 CTDP1 ENPP1 RITA1 COL4A3 TMEM230 HLA-DRA ANAPC5 IGFBP1 COQ6 CDT1 CDC14B PDIA6 L1CAM ITPR2 KNOP1 GABPB1 NRCAM ZSCAN32 LMX1B NHLRC2
PPID IGFBP2 RGS9 ACLY DPY19L2P2 ADAM18
